Organism: Homo sapiens
Source: Harmonizome dataset Carcinogenome Chemical Perturbation Carcinogenicity Signatures
Set type: small molecule perturbation
Association: gene-small molecule perturbation associations by differential expression of gene following small molecule perturbation
Measurement: gene expression by L1000 assay

Increased expression (47):
UBQLN2 CSK ABHD4 STIMATE RRAGA EVL RFNG NUP133 BACE2 GSTZ1 DIPK1A MAP7 NUDT9 MTERF3 TIAM1 SPTAN1 DNAJB2 CCL2 HYOU1 NFATC4 GARRE1 SLC75A1 PIK3R4 MAPKAPK2 PCDHB11
ATP13A2 CEMIP2 MARCKSL1 FPGS PLA2G2A ADH5 DDX10 TEX10 ECD RSU1 PIGP PDLIM1 CYCS CEBPZ CHN1 PGAM4 HBA1 COPS4 VOPP1 TRAM2 EXOC2 LOC112694756

Decreased expression (54):
CCNB2, OXA1L, KDM3A, HSD17B11, NT5DC2, C2CD5, CDC20, GOLT1B, TRIB3, PCCB, DNM1L, ADI1, EIF5, CTSD, FIS1, ACAA1, HMGCS1, TLR4, CCDC91, RAB11FIP5, ETNK1, DCK, CMAS, RECQL, PPP2R5E,
TOPBP1, CAPN1, NGRN, NRIP1, PELI1, PEG10, MED21, PCMT1, ARL4A, PPOX, MMRN1, FAR2, WASHC4, ETV6, YARS2, SNCA, GDAP2, ANKRD6, SLCO4C1, TCN2, TRPV6, RRS1, HAUS2, NR1H4, MNS1,
PYROXD1, CAPRIN2, TULP3, PARP6

Gene list: CRCGN010_HEPG2_24H:I03
(4-chloro-2-methylphenoxy)acetic acid 5.44 um perturbation at 24 h in HEPG2 (Carcinogenome)
